Organism: Mus musculus
Source: Enrichr library SysMyo Muscle Gene Sets
Set type: genes differentially expressed in disease samples or models against controls
Resource: http://sys-myo.rhcloud.com/

Down-regulated or lower (300):
Slc43a3 Gbp4 Mboat1 Rad54l Rasa1 Col3a1 Tyms Mis18bp1 Rbbp8 Aurka Sh3bgrl Ccdc88a Smchd1 4930503L19Rik Ccnf Emp1 Vcan BC055324 Lig1 Fam111a Abracl Smo Kntc1 Igfbp3 Dbf4
Prrg4 Mybl1 Dzip3 Slc5a3 Cdc25c ADSS Sdc2 Exo1 Ptger4 Gm9800 Brca1 Id1 Milr1 Rgs12 Lfng Gtse1 Prps2 Atl3 Hells Parpbp Ifi211 Nr4a2 Arhgap11a Adcy7 Knl1
Serpine2 Mcm7 Prrc2c Topbp1 Tes Gen1 Ezh2 Kif23 Lamb1 Mastl Nek2 Cdh11 Ttk Sulf2 Lrrc17 Ca8 Tap1 Epb41l2 Sgo1 Spc25 Aspm Cxcr4 Zwilch Il18rap Cenph
Cip2a Tnc Cpt1a Top2a Sdc3 Slc27a3 Reln Selp Kif18b Rad18 Gria3 Zfp36l2 Lasp1 Kif15 Flna Erdr1x Ptgs1 Adamts4 Gal Lxn Ddias Ube2c Prc1 Has2 Cnn2
Uhrf1 Mki67 Arl6ip1 Fscn1 Tpx2 Csf1 Adora2b Ano3 Kif11 Fgfr4 Flnb Ugcg Pcolce2 Pimreg Kif20a Dtl Cav1 Cenpa Robo1 Cxcl12 Cthrc1 Pgf Iqgap1 Col18a1 Adgrg3
Chek1 Mcm4 Prim1 Kirrel1 Dcbld2 Marcksl1 Zyx Spag5 Fmr1 Sema3e Wee1 Tafa5 Evi2a Fmnl3 Cdca7 Ncapg2 Kif22 Sack1d Bend6 Tacc3 Spp1 Cd200 Avpr1a Cald1 Kif2c
Suv39h1 Nusap1 Coro1c Laptm5 Camk1g Eri2 Ect2 Efemp2 LOC100861595 Il1r1 Actb H4c6 Fignl1 Mir100hg Cdt1 Cenpk Ccne2 Rdh5 Efnb2 Cdk1 Ccne1 H1f1 Dpysl3 Pla2g4a Errfi1
Cenpe Fnbp1l Mcm3 Pole Ska3 Cdca5 Atoh8 Cdca8 Pola1 Zfand4 Ncaph Slc19a2 Man2a1 Slc38a6 Foxm1 Cep55 Ptprn Ecm1 Id3 Cd44 Snai2 Pclaf Anln Sema7a Id2
Cdca7l Myl9 Mmd Bub1b Kif20b Lpcat1 Ugdh H2ac15 Prdx4 Wdhd1 Gjc1 Trim59 Cks1b Mest Rbl1 Neil3 Cenpf Smc4 Slf2 H4c4 Psrc1 Vcam1 Itgb4 Plk4 Timp1
Sema3a Axl Aurkb Sct Dek Cenpi Igfbp2 Marcks Chst2 Ccna2 Cdc25b Kif4 Prkar2b Dhfr Arhgap29 Tagln2 Cldn4 Mis18a Nuf2 G2e3 Or2y7 H2bc18 Shcbp1 Met Cmtm3
Mcm6 Mcm5 Pbk Fkbp10 Atp11c Cnot6 Myo1b Fbxo5 H1f5 Rad51 Epha1 Dstn Melk H2ac4 Pdgfrl Bub1 Adamts6 Trp53i11 Atad2 Rrm1 Chaf1b Ccnd1 Tcf19 Dctd Ncapg
Hmmr Plk1 St3gal1 Sgo2a Srpx2 Ccnb2 Arl4c Trip13 Rrm2 Dusp4 Ptbp3 Mad2l1 Glipr2 Prim2 Smc2 Knstrn Kif18a Ckap2 Lpp Fn1 Casp8 Sox4 Pros1 Baiap2 Asap1

Gene set: MGS240 Murine prim myotube d5 diff v d0 diff GSE24811
Study: GSE24811
